LJP008 A375 24H-CGP-60474-0.04
Homo sapiens, Enrichr library LINCS L1000 Chem Pert

Set type: genes differentially expressed after treatment with a drug or compound
Resource: https://clue.io/

Up-regulated or higher (156):
ABHD4, ACKR3, AHCY, AMOTL2, AOC1, APOC2, ARAP2, AREG, ARHGEF3, ARPP19, ASCC3, ASMTL, ASS1, ATF3, ATP5MJ, BAX, BBOX1, BEX4, BHLHE40, BTG2, CCDC6, CCDC92, CCL8, CCN1, CCND2,
CDKN1A, CERS6, CES2, CHMP1B, CITED2, CLU, CTSZ, CXCL11, CXCL13, CXCL2, DACH1, DHRS2, DNAJB2, DNAJB9, DUSP1, DUSP10, DUSP14, EFEMP1, EGR1, EGR2, ELL2, EPPK1, FAS, FDXR, FOLR1,
FOSL1, FRS2, GADD45A, GADD45B, GAS1, GATM, GDF15, GGT1, GLS, GOLGA8A, GPC1, GPR183, GSTM3, H1-2, H2AC25, H2AC6, H2BC5, HBEGF, HMOX1, HSP90B1, HSPA1A, HSPB8, ICAM3, IER5, IRS2,
KCTD5, LCP2, LDLRAD4, LGALS4, LIMK2, LRRC8D, LYN, MAFF, MDM2, ME2, MINDY1, MNT, MT1E, MT1F, MT1G, MYC, NHERF1, NR4A2, NUPR1, OLFM4, PALLD, PAX6, PCP4, PEG10, PEG3,
PER2, PHLDA2, PJA2, PLA2G15, PMAIP1, PNMA1, PPIF, PSTPIP2, PTP4A1, RAB11FIP1, RABGGTB, RALA, RALGDS, RAMP1, RBP1, REG1A, RNMT, RPL36, RPS27L, RRAD, RSL1D1, S100A2, SCG5, SDC3, SDC4,
SERPINB2, SERPINB5, SESN1, SIDT2, SKP1, SLC12A8, SLC1A3, SLC30A1, SMAD4, SNAI2, SNHG32, SOX9, SRSF11, STAR, TBP, TCF21, TICAM1, TIGAR, TIMM9, TMED2, TNFRSF10B, TNFSF4, TRIAP1, TRIM22, TRIM8,
TSKU, UFM1, ZFR, ZMAT3, ZNF410, ZNF7

Down-regulated or lower (138):
AKR1C1, AKR1C2, ASPM, ASXL2, ATF5, AURKB, BIRC5, BRCA1, BUB1, C4BPA, CBX1, CBX3, CCNA2, CCNB1, CCNB2, CD36, CD58, CDC25B, CEACAM5, CEACAM6, CENPA, CENPF, CIT, CKAP4, COL1A2,
COL3A1, COL5A2, CPA3, CSGALNACT1, CSRP2, CXCL12, CYB5R2, DHFR, DLC1, DLGAP5, DNMT3B, DPYSL2, DUT, ENPP2, ERBB3, EREG, FABP5, FHL1, GLRX, GPNMB, GTPBP8, HAS2, HMGB1, HMGB3, HMMR,
HOXB7, HPGD, HSD17B11, ID1, IGF2BP3, IGFBP1, IGFBP4, IGHM, IGL, ITGBL1, JADE2, JCHAIN, KCNS3, KIF11, KIF15, KIF20A, KIF23, KIF4A, LBR, LEPR, LOXL2, LTF, MAGEA4, MCM3, MET,
MFAP2, MSH2, MYH10, NASP, NEFL, NES, NRN1, NRP1, NTS, NUSAP1, OAS1, OIP5, PACSIN3, PALMD, PCSK1, PDS5A, PLBD1, PLIN2, PLK1, POLE2, POU2AF1, PSIP1, PSMG1, PXDN, QPCT,
RRM2, S100A12, S100A7, SLC1A1, SLC26A2, SLC38A2, SMC4, SMYD2, SORBS2, SORL1, SPARC, SPC25, SPRR3, SPTBN1, STMN1, SYNE3, SYNM, TACC2, TCN1, TFAP2B, TGFBR2, TLR4, TMEM50A, TMPO, TOP2A,
TPM1, TTK, TUBB, TUBB2A, TUBB2B, TUBB3, TUBB4B, UGP2, VCAN, VOPP1, WNT5A, YKT6, ZNF395
